Gene list: Calcitonin 16132288 mouse GSE60761 sample 3447
Species: Mus musculus
Database: Enrichr library Drug Perturbations from GEO
Study: GSE60761
Set type: genes differentially expressed after treatment with a drug or compound
Resource: http://www.ncbi.nlm.nih.gov/geo/

Up-regulated or higher (177):
Abca1, Acod1, Acp5, Actb, Actg1, Actr3, Akr1a1, Anxa1, Apoe, Arf1, Atp6v0d2, Atp6v1a, Atp6v1c1, B2m, Calr, Ccl12, Ccl2, Ccl3, Ccl6, Ccl7, Cd53, Cd5l, Cd68, Ckb, Clec4d,
Clec4e, Clec7a, Cltc, Cox6b1, Crlf2, Cst3, Cstb, Ctsa, Ctsb, Ctsd, Ctsz, Cyc1, Dennd4c, Dync1h1, Eef1a1, Eef1g, Eef2, Eno1b, Ep300, Ero1a, F13a1, Fat1, Fau, Fcgr2b, Fn1,
Fndc3b, Fth1, Ftl1, Gapdh, Gm10268, Gm10269, Gm13430, Gm16374, GM19558, GM3601, Gm4076, Gm5805, Gm8225, Gm8615, Gns, Gpr137b-ps, Gpx4, H2-L, H3f5, Hexa, Hexb, Hspd1, Ier3, Ifitm3, Igfbp5,
Igkv6-20, Igkv8-30, Itga6, Itgb2, Itm2b, Klf10, Lamp1, Ldha, Lgals3, LOC100503055, LOC100503721, Lrp1, Lyz2, M6pr, Mmp12, Mmp13, Mmp9, Mrc1, Psap, Ndufs2, Npc2, P4hb, Pabpc1, Pgk1, Picalm,
Plec, Plin2, Plxnd1, Pnp, Prpf8, Psenen, Psmd14, Rab14, Rpl12, Rpl13a, Rpl17-ps10, Rpl18, Rpl18a, Rpl19, Rpl22l1, Rpl23, Rpl23a, Rpl24, Rpl27a, Rpl31-ps12, Rpl31-ps17, Rpl34, Rpl36al, Rpl37a, Rpl38,
Rpl39, Rpl4, Rpl7, Rpl7a, Rplp0, Rplp1, Rplp2, Rps10, Rps11, Rps18, Rps2, Rps21, Rps25, Rps27a, Rps28, Rps29, Rps3a1, Rps4x, Rps5, Rps6-ps4, Rpsa, Rsad2, Scarb2, Sdcbp, Selenop,
Senp3, Serpinb2, Sgk1, Spp1, Shisa5, Slc25a3, Slc39a1, Slfn2, Snx17, Snx3, Sqstm1, Stab1, Tcirg1, Tgm2, Tkt, Tmbim6, Tmem50a, Tmsb4x, Lcp1, Tpm4, Tpp1, Tpt1, Tuba1b, Tyrobp, Ubb-ps,
Ubr4, Vcp

Down-regulated or lower (423):
Tspan4, Cnn3, Vps26a, Fnbp1l, Emc2, Lrp10, Col3a1, Plekho2, Ighg1, Arpc4, Mpc1, Gpsm3, Gm12481, Smap2, Ogn, Gnb1, Igtp, Ccl8, Pepd, Tmem165, Gpnmb, Hint1, Por, Mrpl36, Eif2s3x,
Cxcl12, Vrk3, Clec4a3, Oxct1, Sap18b, Ei24, Cox17, Rpl35a, Nme2, Emg1, Cxcl10, Tmed9, C2, Aldh1a2, Wsb1, Vasp, Rpl14-ps1, S100a6, Gm6788, Gm10709, Lyn, Alas1, Efhd2, Tlr1, Rpl11,
Ptpn6, Psmb2, Rnf130, Tmem256, Ube2a, Rps13, Alox5ap, Rps18-ps6, Calm1, Llph, Casp1, Edf1, Hpse, C5ar1, Lmo2, Rnf128, Sidt2, AW112010, Cd55, Ftl2-ps, Snrpd2, Lamtor1, Laptm4a, LHFP, Marco,
Set, Slc48a1, Irgm1, Naca, Srp14, Serpine2, LOC433053, Myl6, Snx2, Adgre1, Lst1, Yipf5, Nutf2, Ppp2r1a, Tmem123, Map1lc3b, Hadhb, Tmem259, Ubxn1, Capza2, Apobec1, Rpl27, Dennd5a, Psmb10, Ehd1,
Mt3, LOC630855, Serp1, Srsf5, Arpc1b, Pcna, Gbp3, Fcrl2, H2-Q6, Adipor1, Nop10, Irf8, Prdx1, Smim14, Mapkapk2, Aif1, Ddx5, Fstl1, Gm6402, Cxcl9, Ppp1cb, 1110059G10Rik, Clec10a, Syngr2, Blvrb,
Eid1, Tbxas1, Romo1, Gnpda1, Hsbp1, Magoh, Psmb3, Commd3, Cox7a2l, Mrpl24, Glrx, Hprt1, H2-Q7, Dse, Ifi204, Limd2, Sos2, Leprot, Gm8203, Ptges3, Cd200r4, Gbp6, Pbdc1, Sumo1, Tmem176b,
Serpina3g, Gm11847, Dmac1, Slc25a4, Capza1, Gm14419, Xdh, Gabarap, Nek9, Cox5a, Txnip, Psmb4, Jchain, H2-T23, Morf4l2, Cycs, Dhrs1, Tspan3, Cyb5a, Saraf, Plek, Tsen34, Psmd8, Dbi, Psmd6,
Oat, Ccz1, Serf2, C3, Slc15a3, Ly86, Pira1, Slc3a2, Cfl1, H2-K1, Scp2, Sh3bgrl, Lasp1, Pdlim4, Cct6a, Slirp, H2-Eb1, Gpi1, Ppp4c, Atp6v1f, Basp1, Fgl2, Psmc4, Igha, Myl9,
Ap2s1, Swi5, Rexo2, Btf3, Apex1, Sesn1, Rabac1, BC023105, Gbp2, Clptm1l, Lamtor5, Etfb, Slc25a5, Il1rn, Anp32b, Il7r, Pirb, Higd2a, Stard8, Rgs1, Ndufa1, Cfp, Serpinb6a, Rsrp1, Rad21,
Ilk, Iigp1, Hnrnpa3, Mlf2, 1200015M12Rik, Cmtm3, Ndfip1, Chmp2a, Rtraf, Cd300lb, Ms4a6d, Serping1, Cd9, Trim30a, Csde1, Eif3f, Ptpn12, Ncf2, Gm12191, Slc40a1, Cnn2, Tgtp1, Clic1, Cdh11, Ly6e,
Pea15a, Jpt1, Mir692-1, Psmc5, Ncf1, Kpnb1, Gja1, Atp5pf, Psme2, Pisd-ps1, Ly6a, Fam234a, Coa5, Vbp1, Uqcrb, Ndufs8, Taf9-ps, Igkv6-23, Rps20, Grina, BC031181, Rbm7, C4b, Tmed10, Akr1b1,
Nme1, Hp, H2-Ab1, Tprg1l, Calhm6, Lyz1, Cyth4, Manf, Idh1, Cox4i1, Clec4a2, Il2rg, Ssr2, Folr2, Vamp8, Znrd2, Hmox1, Cnih1, Samtor, Selenok, Pmp22, Iglv1, Pld4, Rps9, Cat,
Anxa3, Sparc, Scarb1, Morf4l1, Tmem86a, Bri3, Itm2c, Psmc3, Gsn, Psme1, Brk1, Zfas1, Mff, Eif3e, Trir, Scpep1, Ikbke, Arhgdib, Gm10221, Hgsnat, Pls3, Phf23, H2bc4, Serinc3, Tfe3, Sar1b,
Ube2e1, Slamf8, Ndufa2, Eif4a2, Il2, Psmb9, Smpdl3a, Stat1, Pdcd6, Dram2, Tmem176a, Ctsh, Golga7, Psma7, C1qc, Ndufb11, Ran, Sem1, Efemp1, Dynlrb1, Chp1, Grb2, Igfbp4, Card19, Fabp5,
Arpc3, Tecr, Fcna, Fpr1, Pkm, Gvin1, Wdr1, Gm10335, Ndufa7, Lilrb4a, Atp6ap1, Mdh1, C1qb, Themis2, Abracl, Pomp, Rpl35, Slfnlnc, Cd74, Igsf6, Rac2, Rnf145, Rap1b, Hnrnpa2b1, Pltp,
Cybb, Atp5mk, Gm5526, Ywhah, Ik, Rps6-ps2, Erdr1x, Ehd4, S100a8, Fcgrt, Twf2, Neat1, Gmfg, Myo1g, Islr, Adipoq, Snap23, Hnrnpm, Atp5mj, Ighg3, Ndufv2, GM19420, Tma7, Hck, H2-Aa,
LOC100504949, Atp5po, Cfh, Coxfa4, 5031439G07Rik, Ifngr1, Slamf9, AB124611, Ap3s1, Ndufa13, Serpinh1, Ssr3, Qrich1, Cmpk1, Ighm, Rab5a, Gm3150, Pcbp1, Hsd17b4, Vim, Hmgn1, Erh
